Uterine leiomyoma C0042133 human GSE2724 sample 225
Homo sapiens, Enrichr library Disease Perturbations from GEO

Study: GSE2724
Set type: genes differentially expressed in disease samples or models against controls
Resource: http://www.ncbi.nlm.nih.gov/geo/

Up-regulated or higher (262):
A2M, ABCC1, ABCG2, ACTC1, ACTG2, AKR1B1, AKR1B10, AKR1C1, AKR1C2, AKR1C3, ALDOA, ANO1, ANXA2, ANXA5, ANXA6, AOC3, ARPC5, ASPN, ATP2B4, ATP5PB, ATP6V0D1, ATP8B4, B4GALT5, BNC2, BZW2,
CA12, CAPN6, CAV1, CBX6, CCND1, CCNG1, CCT3, CCT4, CDKN1A, CES1, CHCHD2, CHRDL1, CLIC4, CLU, COL14A1, COL1A1, COL1A2, COL3A1, COL4A1, COL4A2, COL4A5, COL4A6, COL5A2, COL6A3, COX6A1,
COX7B, CREG1, CRMP1, CTNNAL1, CTSB, CXCL12, CYAT1, CYP1B1, DCX, DDB2, DENND2B, DES, DPYSL3, DYNLL1, EDNRA, EEF2, EIF3H, EIF4A1, EMP3, ENO1, ENTPD1, EPHX1, EPS8, FAM114A1, FBXL7,
FGL2, FHL1, FHL2, FHOD3, FN1, FTH1, FTH1P5, FTL, GAPDH, GATA6, GBE1, GBP2, GNG5, GRIA2, GSTM1, GSTM2, GSTM3, H2AZ1, HADH, HERC5, HINT1, HLA-DPB1, HLA-DRB5, HMGN3, HNRNPA1P10,
HOPX, HSP90AB1, HSPA5, HSPB7, ID4, IER3, IER5, IGF2, IGHG2, IGL, IGLC7, IGLV1-44, IL33, ILK, IMPDH2, IRS1, ISLR, ISOC1, ITGA5, ITGA8, ITGAV, ITM2C, ITPR1, KANK2, LAMC1,
LBR, LDHA, LDHB, LGALS1, MAGED1, MDH1, MEIS2, MEST, MFGE8, MGP, MIF, MIR1244-3, MLLT11, MMP2, MORF4L2, MSN, MYH11, MYLK, MZT2A, NAV2, NCAM1, NDUFB4, NEFL, NEFM, NES,
NQO1, NUDT11, NUPR1, PAGE4, PALLD, PBX1, PCP4, PDE8B, PDGFC, PFKP, PFN1, PFN2, PGAM1, PGD, PIR, PKM, PLA2G4C, PLN, PLP1, POGLUT2, POLD3, POLR2G, PPIA, PPP1R3C, PRDX1,
PRDX4, PRDX6, PRSS23, PRUNE2, PSAP, PSMA3, PSMA5, PSMB3, PSMD10, PTGIS, PTPRR, RAB13, RAB31, RAI14, RAP1A, RAP1B, RASL12, REEP1, REXO2, RGS5, RHOA, RLIM, RPL13A, RPL15, RPL18,
RPL18AP3, RPL29, RPL3, RPL7A, RPL8, RPLP0, RPS15, RPS19, RPS2, RPS27L, RPS5, RPS9, RTN1, SATB2, SDC2, SELENBP1, SEPTIN2, SERPINH1, SESN1, SFRP1, SFRP4, SH3BGRL, SINHCAF, SLC24A3, SLC25A5,
SLC5A3, SNAI2, SNCAIP, SNRPD2, SNX3, SOD1, SOD3, SPARC, STAC, SULF1, SVIL, TACR2, TES, TFRC, TGFB3, THBS2, THBS4, TIMM8B, TIMP1, TKT, TMEM45A, TMSB4X, TNC, TNFRSF21, TPI1,
TRIM16, TUBA4A, TXNRD1, TYMS, UQCR10, UQCRB, UQCRH, VAPA, VCAM1, VDAC2, YARS1, ZMAT3

Down-regulated or lower (338):
SERPINF1 RND3 DUT CEBPD EIF3E HLA-B NDUFB1 RGS2 KARS1 CCN5 C1S PCOLCE MYL9 PCDHGA9 HUWE1 RTL8C RPS20 CDK2AP1 PGRMC1 RPL21 NACA4P LPP GJA1 CD99 JUN
EEF1G POSTN ITM2B RNASE4 MT1E CCN2 ARGLU1 PRELP ADH1B PMP22 ACKR1 SPON1 DSTN TCEAL4 CXADR VAT1 GPRASP1 CDKN1B TNXA OLA1 FKBP9 IGFBP6 FOS MT2A DUSP1
JUNB RPS23 TSC22D1 FLNA LIMS2 CALM2 TUBA1A SEC61B MYL12B TNS1 CADPS2 TM9SF2 RARRES2 RPL36 NFKBIA TSC22D3 UBC AHNAK RPL37 IFITM1 TJP1 DPT REV3L CTSH PLBD1
DPYSL2 WDR82 FOSB ZFP36L2 LGALS3 FXYD1 MXRA5 IFITM3 FBLN1 ANP32B HSPA1A HMGB2 CIRBP RPL32 KRT19 RPS18 KCNMB1 NPTN ERH NR2F2 RPL27A NACA RPS26 ADD3 CTSK
FXYD6 SERPING1 ZFP36 SRPX HERPUD1 WNT5A RPS28 CITED2 IER2 GLO1 PENK PTTG1IP NPC2 TAGLN COL21A1 CYB5R3 RPS25 RAMP1 RPS15A LTBP2 GSDME NOP53 UGP2 EEF1A1P9 CAPZA1
RPL23A ZNF185 HLA-A GABRP TXNIP PEBP1 ALDH1A3 RPLP2 KLF2 MOXD1 RPS16 OLFML2A TPM1 EEF1D ODC1 NISCH EGR1 TPSAB1 VIM P2RY14 COL6A2 RHOB SELENOW HBA1 PAPSS1
RPL34 AEBP1 TPT1 HBB WFDC2 TMEM158 RPS11 C7 PLPP3 UBA52 IGFBP7 PTMA MSL1 KLF4 ALDH1A1 RPS29 AMOTL2 SLC39A6 TUBA1C SPON2 RGCC IGF1 FBLN5 IGFBP3 TSPYL2
APOD C1R ANGPTL2 RPL30 MXRA8 OLFML3 CNBP SKP1 RPS27 TCF4 RPS24 PLTP TPSB2 GUSB ARID5B EEF1A1 DCN GLUL SPRY1 OSR2 TNS3 ABLIM1 CCN1 MRC2 SRP9
HMGN2 DDAH1 TPBG JUND GAS1 SELENOP PNRC2 CST3 SAT1 CAPNS1 STX18 TENT5A ANXA1 CRISPLD2 ITIH5 OPHN1 ATXN1 RNASET2 LAPTM4A S100A6 ATF3 RBP1 WFS1 NPIPA1 PPIB
AHNAK2 SH3YL1 TMA7 RPL9 MCL1 TCF7L2 TMEM123 MXRA7 STON1 MMP7 RPL39 THY1 LAMP1 MITF PALMD PKD1P1 SUMO2 EEF1B2 CAVIN1 ADIRF CKAP4 CMTM6 TSPAN13 SCGB2A1 ASRGL1
SCGB1D2 PDLIM1 LTBP3 RPL37A BIRC2 S100A4 LTBP1 HMGN1 NBPF15 CRYAB TUBB4B CBX7 MSX1 DKK3 ACTN4 FAU FSTL1 HSPB1 CELF2 RNASE1 EFEMP1 TIPARP B2M HTRA1 PKD2
SLIT2 MYH10 EPCAM LUM SPTAN1 TMEM59 COX7A1 TOMM7 BEX3 RPL41 IRS2 IGFBP2 ST13 ZNF106 RPL38 RPS13 DDX5 EIF3L MYH9 EFHD1 ID1 SGK1 FMOD H1-0 RPL19
KRT18 FLRT2 COXFA4 MKNK2 RPS8 RGL1 RPLP1 DAZAP2 IFITM2 MYLIP CD59 HSPA1B ECHDC2 TUBA1B COL15A1 FBN1 GPNMB CNDP2 XIST DNAJC15 LMBRD1 C3 PDGFRA GNG11 RASSF2
OFD1 EIF3CL H3-3B FAM13B CCNI SERINC1 HOXD4 MMP26 NFIL3 RPS7 MEIS1 SCRN1 FCGRT
